SLC39A13
Homo sapiens, CM4AI KOLF21J CRISPRi Gene Perturbation Atlas, Harmonizome

Up-regulated genes (227):
ITGA4 EXOC3L4 CMPK2 MSH2 SELE GCOM1 ICAM2 SPMIP11 SLC6A2 PTCD1 CLDN22 APLNR LECT2 PON1 TMEM86B OTC MYO7B DYDC1 FAM167A EGR4 STAP1 TBC1D1 AMIGO3 TUBGCP4 DMRTC1B
ASZ1 COXFA4L2 PRSS55 DRD2 KLRF1 CDC123 CIMAP1A STMND1 VCAM1 SPINK13 MCHR2 ANKRD18A SDR9C7 DEFB136 LIN52 LRRC24 TYR RAPGEF3 SLC44A4 MTERF3 GK3 TRIM10 SLC36A3 JCHAIN REELD1
IL2RG ARRDC3 CACTIN CEMIP OR51D1 ASB4 FOXD1 LY96 MS4A6A CPA4 SMIM32 AMIGO1 CRYGA C2CD4A TTLL12 C19orf38 RNF19A RAB6B MDFIC2 TNFSF14 ADGRG7 SPAG8 CXCL2 PRSS41 RTL8A
GPATCH11 CPN1 DDC KCNK12 GPR21 ZNF544 CARD18 BAZ1B RANBP10 MTTP TG ZRANB1 GPC1 EPO PIK3C2A ODF1 ELOVL3 EIF3B IDH3B LRRD1 FETUB APOBR PPP1R13B BECN2 LTK
PVALEF NR4A3 SPINT3 SLC22A5 HES4 EMX2 DSG4 FBXO36 MCM3AP FSTL5 LRRC72 GRK4 EFNB3 SLC26A9 MOS HAO2 TPPP GABRR3 ACADSB ELOA2 HEYL MSGN1 ADIG NPIPB8 IL1B
PCDHGB2 OR2W3 LRCH4 SST MRPL58 C2CD4B CHD4 CEACAM16 DPF2 MAGED4 TTI1 TRIM55 MS4A5 GJC2 SCML4 RGL4 SCRT2 C7orf57 TMEM176A FGFBP1 CDK5R1 MYO15B RAB7B SPATA4 KLHL25
SLC26A4 ZG16 CHRM1 HORMAD1 OR52N5 BRDT TBXT IGFL2 ARMCX6 INTU CCN3 ACR MOB3B CHRND MAP6D1 ARX PPEF2 GSTT2 CLEC4G H4C14 DCP2 ATP11C TBPL2 DNAH6 AGAP2
ZG16B GLYATL1B NELL1 KDM4A RSPH10B2 DNASE1L2 MAP3K19 KLF1 TKTL2 SLC38A3 IL36G TDRD10 TRPT1 ITGB6 LRTM2 APC CEP20 TBC1D23 SHISAL1 PDE4DIP AIPL1 CARD9 HTRA4 ANKK1 EBF2
GPR20 CBX2 LRRC43 NUTM2F TF PRR35 ZFP69B TPH1 DPPA2 IL18R1 COL19A1 POU3F2 KIF21A SLCO3A1 FOXE1 EOMES ERLN KCNC2 SORCS1 SLC35F3 GRIFIN EPHX3 PKDCC SLCO1B3 SBSN
SUOX CENPB
